Organism: Homo sapiens
Source: Enrichr library LINCS L1000 Chem Pert
Set type: genes differentially expressed after treatment with a drug or compound
Resource: https://clue.io/

Up-regulated or higher (111):
VWF, ORM1, CREB3L2, ERG28, OLFML2A, TSPAN13, NEFH, ANGPT1, ME1, KRT5, HOXA5, MME, STK26, RORA, SH3BP5, TIMP3, DSP, FZD7, ELF1, HMOX1, ASS1, DDC, CCNB1IP1, GPC3, SEMA3B,
TGFBR3, PTN, CRABP1, NFIL3, CYP4B1, NEDD4L, DNAJC12, YPEL5, ADH6, FOXO4, COBL, RARRES1, P4HA2, CEBPD, PCDH17, ABHD4, AKAP9, UBR2, AUTS2, KCNJ2, CLDN8, MAPKAPK2, NDRG1, MAP7, GAS6,
POR, NEBL, AKR1C2, SCGB1A1, EGFR, MSMO1, LTBP1, DYRK3, SNHG32, HMGCR, EGFL6, SCNN1A, LTBP2, CDH1, KRT17, KRT14, FGG, AKR1C1, ABL1, KDM5B, CAMLG, GLUL, NOP53, SELENOP, MAN2A1,
ZBTB38, COBLL1, CGA, KRT13, FTH1, EMP2, FKBP5, GARRE1, ALOX15B, FOSL2, PXDN, CAT, HSPA1A, FXR1, GADD45B, PDCD4, CSRP2, CES1, EIF4B, KIZ, ST13, C1orf54, SEC31A, FOXO1, CRYAB,
CCNG1, ERBB2, KRT19, GPX3, NPC2, TMT1A, AQP1, CNOT4, UBB, KLHL24, PRUNE1

Down-regulated or lower (92):
AKAP12 ANKRD10 ANXA1 ARL4C ASRGL1 BAMBI BCAT1 BHLHE40 BRCA1 CCDC85B CCL2 CCNE2 CDC6 CDC7 CDK2 CKLF CREB1 CRIP1 CRIP2 CXCL8 DGKZ DHRS2 DLX2 DUSP4 ENC1
ENO1 EPB41L2 ETV1 FABP7 FEN1 FEZ2 FHL1 FOSL1 G0S2 GINS2 H1-0 HBEGF HELLS IER3 IRAK1 ISG15 JAG1 KAT2B KLF4 LGALS4 LHX2 LOC100505650 MAGEA12 MAGEA3 MAGEA6
MARCKSL1 MCUB MMD MMP7 MYBL2 NFIB NPTX2 NT5E PCSK1 PDGFRA PHLDA1 PHLDA2 PHTF2 PLAC8 PLAUR PLCB1 PLCB3 PLK2 POLD4 POLE2 PRKCA PRSS3 PTGS2 PTPN12 PXMP2
RRM2 SERPINE1 SERPINE2 SHCBP1 SLC47A1 SLC6A8 SNX10 SOX9 SPOCK1 SPRED2 ST3GAL5 STX1A TIMM8B TSPAN8 TUBG1 WSB2 YWHAH

Set: LJP005 A549 24H-NVP-AUY922-1.11
